BB-83-ZM06_1uM
Homo sapiens, Harmonizome dataset NIBR DRUG-seq U2OS MoA Box Gene Expression Profiles

Dose=1uM, 6-N-(4-methylsulfonylphenyl)-2-N-(pyridin-2-ylmethyl)-9-(1,3-thiazol-4-yl)purine-2,6-diamine, Tyrosine Kinase Inhibitors targeting FLT3 (Novartis, 11705637)

Link: https://pubchem.ncbi.nlm.nih.gov/compound/11705637
Set type: drug perturbation
Association: gene-drug perturbation associations by differential expression of gene following drug perturbation
Measurement: gene expression by RNA-seq

Decreased expression (1):
TEFM
